Organism: Homo sapiens
Source: Enrichr library LINCS L1000 Chem Pert
Set type: genes differentially expressed after treatment with a drug or compound
Resource: https://clue.io/

Up-regulated or higher (156):
ABCA8, ACKR3, ACTG2, ALDH6A1, ANK2, ANXA4, APOD, ARID5B, ATP1A2, ATP2B4, ATP5MC2, BBS1, BCL6, BEX1, BST2, BTG2, C14orf132, C1R, C1RL, C1S, CCDC92, CCNG2, CEBPD, CFB, CFD,
CITED2, COL14A1, COL1A2, COL5A2, CPQ, CRYAB, CST3, CTSA, CTSK, CX3CR1, DBI, DCN, DDR2, DEPP1, DGLUCY, EFHC1, FAXDC2, FCGBP, FEZ1, FOLR1, GAP43, GAS1, GBP2, GPM6B, GPNMB,
GSDMB, GSN, H2AC6, H2BC5, HCFC1R1, HLA-DMA, HLA-DPA1, HLA-DPB1, HLA-DRA, HLA-DRB1, IDH1, IFI44L, IFI6, IFIT1, IFITM1, IGFBP2, IRF9, ISG15, LAMB2, MAF, MAGED2, MATN2, MEF2C, MEIS1, METRN,
MINDY1, MTMR11, MVP, MX1, MYL6B, NEAT1, NEU1, NLGN4X, NR2F1, NRCAM, NREP, NUPR1, ORAI3, OSBPL1A, OSBPL9, PAM, PBX1, PBXIP1, PDCD4, PDGFD, PDZRN3, PIK3C2B, PLAAT3, PLAAT4, PLP1,
POLD4, PPOX, PRAF2, PRKAR2B, PRSS23, PRUNE2, PTGDS, PTN, PYCARD, QPRT, RABGAP1L, RARRES2, RASSF2, RBP1, REEP1, RHOBTB1, RNASET2, RPL31, SCRG1, SDHC, SELENBP1, SERF2, SERPINF1, SH3BGRL, SIDT2,
SLC67A1, SLC6A8, SLC7A7, SMARCD3, SOX2, SPATA20, SPON2, ST6GALNAC2, STON1, SULT1A1, SYT11, TFPI, TGFBR3, TM7SF2, TMEM135, TMT1A, TNFSF10, TNNC1, TNNT1, TOX, TOX3, TPP1, TRIM2, TRIM22, TSPAN31,
TST, TTC39A, VCAN, VGLL4, YPEL5, ZIC1

Down-regulated or lower (92):
RFWD3 INHBA FOSL1 IGFBP3 DTL PLAUR MT1G MYBL2 PMAIP1 HHEX MMP9 KRT7 NET1 NPY POLR1G HES1 SNRPB DNAJC12 YRDC KRT18 FN1 P2RX5 STX1A CBFB SLC20A1
EPHA2 S100A2 IPO7 MICAL2 BAG3 PHLDA1 TACSTD2 DKC1 KRT5 NOLC1 RRM2 S100A9 UPP1 SFN MT1X SPRY2 MCM7 POPDC3 MYBL1 EGR1 GPRC5A SCML1 DUSP6 SIK1 SRSF7
ACTN1 TRIP13 CDCA4 RGS2 CXCL1 EIF4EBP1 HMGA1 TNFRSF12A TLR4 MTHFD2 GALNT14 ALDH1A3 LIF PNP EXO1 DSP COL4A2 CCND1 NT5E CDC25A DKK1 IER3 FEN1 CEMIP2 BOP1
UAP1 MCM4 PHLDA2 HBEGF GINS2 MCM10 EXOSC9 CDC45 SPRY4 SPHK1 MAFF SEH1L KRT81 CDC6 NOP56 DDX21 DUSP4

Gene list: LJP005 A375 24H-PLX-4720-0.12
